Set: PF-06260933_NCI-H23
Species: Homo sapiens
Database: Harmonizome dataset Tahoe Therapeutics Tahoe 100M Perturbation Atlas
Description: PF-06260933 perturbation in NCI-H23 cell line (Tahoe Therapeutics)
Set type: drug perturbation
Association: gene-drug perturbation associations by differential expression of gene following drug perturbation
Measurement: gene expression by RNA-seq

Increased expression (100):
AKAP12, GRAMD1B, TFPI2, YBX3, IMMP2L, ATP11A, MDGA2, RAD51B, EGR1, EEF2, SMYD3, POLR2A, ITPR2, NIPBL, MT2A, DOCK5, EEF1A1, KPNA4, SIPA1L1, EIF2AK2, DDX5, RPL26, ZSWIM6, ITGA2, CAVIN1,
SFPQ, SYNE2, EIF5B, HNRNPU, ERC1, SDK1, RPS4X, HNRNPH1, PDE4D, HSP90AA1, HIVEP2, RPS3, EIF4G3, R3HDM2, SLC2A3, GATAD2B, ATP1B3, IGF1R, WNK1, SPIDR, WWOX, YAP1, TRIO, ERRFI1, TPI1,
RABGAP1L, AGO2, RPS10, PRKCE, PCLO, BRD2, SRRM2, TIAM1, DNAJA1, UBAP2L, RRM2, RPL31, UBASH3B, PITPNC1, RPLP2, RIMS2, RAB7A, NUMA1, ASH1L, MED13, RPS12, CMIP, ELL2, HLA-B, MYH9,
ZNF638, IGF2BP3, ITGB1, PRKAG2, SHB, EGFR, NHS, SLC38A2, KMT2D, DENND1A, EXOC4, ANKRD17, AKAP9, PFKP, DDX17, MTHFD1L, RPL9, FARS2, ACAP2, TLN1, CRIM1, INTS6, RPLP1, ZSWIM5, RPL35A

Decreased expression (100):
HSPA5 GAPDH HSP90B1 PTMA KDM3A VIM LRPPRC GNAS CAMTA1 H1-0 ERO1A UBE2H CCND2 CSDE1 COPA P4HB CANX RSF1 RBM39 ZNF292 AHNAK MARCHF6 PCNP MORF4L2 PTGES3
TOP2A TPT1 KMT2E GFPT1 PDIA4 EML4 CCT4 SCD TAS2R14 RICTOR ZCCHC7 ENO1 TFG DYRK1A RLF WSB1 NPM1 SEPTIN2 ARFGEF2 MTHFD2 HMGA1 GNAI3 RNMT NUFIP2 SPAG9
KHDC4 USP34 IQGAP1 CD2AP SRP54 IARS1 RAB3GAP1 KCNMA1 RPL12 PPP2R5E RAD21 WRN XPO1 MON2 DARS1 EPRS1 ANXA2 HIF1A SSR2 YES1 SMG1 OGA PREPL PJA2 UBC
ARF4 CAPZA1 WASF2 UBE2V1 CDYL PYGL RAB1A SUCO ADGRG6 MYSM1 NSD2 TFPI KPNB1 NOP58 ANLN ELF2 RBPJ S100A10 CALR PCCB ZFR VCL ZBTB35 SEC22B KMT2A
